Organism: Homo sapiens
Source: Harmonizome dataset Tahoe Therapeutics Tahoe 100M Perturbation Atlas
Set type: drug perturbation
Association: gene-drug perturbation associations by differential expression of gene following drug perturbation
Measurement: gene expression by RNA-seq

Increased expression (100):
- IGF2 (insulin like growth factor 2)
- ERRFI1 (ERBB receptor feedback inhibitor 1)
- PTPRM (protein tyrosine phosphatase receptor type M)
- HSP90AB1 (heat shock protein 90 alpha family class B member 1)
- RERE (arginine-glutamic acid dipeptide repeats)
- PLCB1 (phospholipase C beta 1)
- FN1 (fibronectin 1)
- SORBS1 (sorbin and SH3 domain containing 1)
- EEF2 (eukaryotic translation elongation factor 2)
- AKAP12 (A-kinase anchoring protein 12)
- PLIN2 (perilipin 2)
- APOB (apolipoprotein B)
- FMNL2 (formin like 2)
- EPS8 (EGFR pathway substrate 8, signaling adaptor)
- PTPRN2 (protein tyrosine phosphatase receptor type N2)
- AHSG (alpha 2-HS glycoprotein)
- FBF1 (Fas binding factor 1)
- PDLIM5 (PDZ and LIM domain 5)
- FAT1 (FAT atypical cadherin 1)
- EML4 (EMAP like 4)
- NEDD4L (NEDD4 like E3 ubiquitin protein ligase)
- CRIM1 (cysteine rich transmembrane BMP regulator 1)
- HSPD1 (heat shock protein family D (Hsp60) member 1)
- LCOR (ligand dependent nuclear receptor corepressor)
- NFAT5 (nuclear factor of activated T cells 5)
- MACF1 (microtubule actin crosslinking factor 1)
- ITIH2 (inter-alpha-trypsin inhibitor heavy chain 2)
- DSPP (dentin sialophosphoprotein)
- SAMD4A (sterile alpha motif domain containing 4A)
- VEGFA (vascular endothelial growth factor A)
- MCL1 (MCL1 apoptosis regulator, BCL2 family member)
- TF (transferrin)
- VCL (vinculin)
- HNRNPA1 (heterogeneous nuclear ribonucleoprotein A1)
- RPS6 (ribosomal protein S6)
- ADGRG6 (adhesion G protein-coupled receptor G6)
- RPL5 (ribosomal protein L5)
- MAP4K4 (mitogen-activated protein kinase kinase kinase kinase 4)
- TBC1D8 (TBC1 domain family member 8)
- C3 (complement C3)
- MAGI2 (membrane associated guanylate kinase, WW and PDZ domain containing 2)
- PABPC1 (poly(A) binding protein cytoplasmic 1)
- EPB41L2 (erythrocyte membrane protein band 4.1 like 2)
- APOA2 (apolipoprotein A2)
- A2M (alpha-2-macroglobulin)
- VMP1 (vacuole membrane protein 1)
- ITGAV (integrin subunit alpha V)
- LDHA (lactate dehydrogenase A)
- DTNA (dystrobrevin alpha)
- BCL2L1 (BCL2 like 1)
- EEF1A1 (eukaryotic translation elongation factor 1 alpha 1)
- MDM2 (MDM2 proto-oncogene)
- MAML2 (mastermind like transcriptional coactivator 2)
- PEG10 (paternally expressed 10)
- RBPJ (recombination signal binding protein for immunoglobulin kappa J region)
- GAPDH (glyceraldehyde-3-phosphate dehydrogenase)
- RBM25 (RNA binding motif protein 25)
- FLNB (filamin B)
- SPTBN1 (spectrin beta, non-erythrocytic 1)
- DLC1 (DLC1 Rho GTPase activating protein)
- APLP2 (amyloid beta precursor like protein 2)
- ARHGAP26 (Rho GTPase activating protein 26)
- CNKSR3 (CNKSR family member 3)
- KIF1B (kinesin family member 1B)
- AFDN (afadin, adherens junction formation factor)
- PCBP2 (poly(rC) binding protein 2)
- HNRNPA2B1 (heterogeneous nuclear ribonucleoprotein A2/B1)
- SRRM2 (serine/arginine repetitive matrix 2)
- KRT8 (keratin 8)
- RPS8 (ribosomal protein S8)
- RPL37A (ribosomal protein L37a)
- ITGB5 (integrin subunit beta 5)
- INTS6 (integrator complex subunit 6)
- CPE (carboxypeptidase E)
- SLC2A3 (solute carrier family 2 member 3)
- FOXO1 (forkhead box O1)
- SPATS2L (spermatogenesis associated serine rich 2 like)
- RPS13 (ribosomal protein S13)
- ACTR3 (actin related protein 3)
- ROCK2 (Rho associated coiled-coil containing protein kinase 2)
- ZHX2 (zinc fingers and homeoboxes 2)
- WDFY2 (WD repeat and FYVE domain containing 2)
- NPM1 (nucleophosmin 1)
- HIVEP2 (HIVEP zinc finger 2)
- EIF4B (eukaryotic translation initiation factor 4B)
- FOXN3 (forkhead box N3)
- HNRNPR (heterogeneous nuclear ribonucleoprotein R)
- UTRN (utrophin)
- LMO7 (LIM domain 7)
- RPL3 (ribosomal protein L3)
- GPC3 (glypican 3)
- PTBP3 (polypyrimidine tract binding protein 3)
- MBNL1 (muscleblind like splicing regulator 1)
- MED13L (mediator complex subunit 13L)
- MBNL2 (muscleblind like splicing regulator 2)
- TRIM26 (tripartite motif containing 26)
- GDI2 (GDP dissociation inhibitor 2)
- BRD2 (bromodomain containing 2)
- CDK6 (cyclin dependent kinase 6)
- SERTAD2 (SERTA domain containing 2)

Decreased expression (100):
- SERPINA3 (serpin family A member 3)
- SERPINE1 (serpin family E member 1)
- GPC6 (glypican 6)
- LRMDA (leucine rich melanocyte differentiation associated)
- TIMP1 (TIMP metallopeptidase inhibitor 1)
- SERPINA1 (serpin family A member 1)
- GPAM (glycerol-3-phosphate acyltransferase, mitochondrial)
- RNF213 (ring finger protein 213)
- STAT1 (signal transducer and activator of transcription 1)
- NPAS2 (neuronal PAS domain protein 2)
- ITGA2 (integrin subunit alpha 2)
- ACSL4 (acyl-CoA synthetase long chain family member 4)
- GK (glycerol kinase)
- OSMR (oncostatin M receptor)
- ELL2 (elongation factor for RNA polymerase II 2)
- CP (ceruloplasmin)
- CFB (complement factor B)
- EIF2AK2 (eukaryotic translation initiation factor 2 alpha kinase 2)
- LRRTM4 (leucine rich repeat transmembrane neuronal 4)
- EHBP1 (EH domain binding protein 1)
- PARP14 (poly(ADP-ribose) polymerase family member 14)
- PTPRF (protein tyrosine phosphatase receptor type F)
- ZMYND8 (zinc finger MYND-type containing 8)
- SOX5 (SRY-box transcription factor 5)
- KRT23 (keratin 23)
- IGFBP1 (insulin like growth factor binding protein 1)
- KDM3A (lysine demethylase 3A)
- MT2A (metallothionein 2A)
- FAM135A (family with sequence similarity 135 member A)
- EGR1 (early growth response 1)
- CCL20 (C-C motif chemokine ligand 20)
- EPAS1 (endothelial PAS domain protein 1)
- RIGI (RNA sensor RIG-I)
- SLC6A14 (solute carrier family 6 member 14)
- KYNU (kynureninase)
- HS2ST1 (heparan sulfate 2-O-sulfotransferase 1)
- SRGAP1 (SLIT-ROBO Rho GTPase activating protein 1)
- DNAH17 (dynein axonemal heavy chain 17)
- RNASET2 (ribonuclease T2)
- EXT1 (exostosin glycosyltransferase 1)
- LAMA4 (laminin subunit alpha 4)
- PITPNC1 (phosphatidylinositol transfer protein cytoplasmic 1)
- LCN2 (lipocalin 2)
- DNAH5 (dynein axonemal heavy chain 5)
- APOC1 (apolipoprotein C1)
- DDX5 (DEAD-box helicase 5)
- SCD (stearoyl-CoA desaturase)
- NCOA7 (nuclear receptor coactivator 7)
- IFITM1 (interferon induced transmembrane protein 1)
- TPT1 (tumor protein, translationally-controlled 1)
- KLF6 (KLF transcription factor 6)
- ITGA1 (integrin subunit alpha 1)
- PLAC8 (placenta associated 8)
- PLSCR1 (phospholipid scramblase 1)
- SLC7A2 (solute carrier family 7 member 2)
- MX2 (MX dynamin like GTPase 2)
- SYN3 (synapsin III)
- MALRD1 (MAM and LDL receptor class A domain containing 1)
- FERMT1 (FERM domain containing kindlin 1)
- ATP11A (ATPase phospholipid transporting 11A)
- ESF1 (ESF1 nucleolar pre-rRNA processing protein)
- SCAF11 (SR-related CTD associated factor 11)
- SRPK1 (SRSF protein kinase 1)
- ENKUR (enkurin, TRPC channel interacting protein)
- RALGAPA2 (Ral GTPase activating protein catalytic subunit alpha 2)
- TFPI (tissue factor pathway inhibitor)
- DUSP16 (dual specificity phosphatase 16)
- IFI6 (interferon alpha inducible protein 6)
- HLA-E (major histocompatibility complex, class I, E)
- HIF1A (hypoxia inducible factor 1 subunit alpha)
- IL1RAP (interleukin 1 receptor accessory protein)
- HSPA5 (heat shock protein family A (Hsp70) member 5)
- GLIPR1 (GLI pathogenesis related 1)
- TNFSF14 (TNF superfamily member 14)
- OAS3 (2'-5'-oligoadenylate synthetase 3)
- SH3GLB1 (SH3 domain containing GRB2 like, endophilin B1)
- DHRS2 (dehydrogenase/reductase 2)
- ARHGAP21 (Rho GTPase activating protein 21)
- B2M (beta-2-microglobulin)
- PNPT1 (polyribonucleotide nucleotidyltransferase 1)
- BABAM2 (BRISC and BRCA1 A complex member 2)
- PHF21A (PHD finger protein 21A)
- IFIH1 (interferon induced with helicase C domain 1)
- CYP24A1 (cytochrome P450 family 24 subfamily A member 1)
- BMPR2 (bone morphogenetic protein receptor type 2)
- MTHFD1L (methylenetetrahydrofolate dehydrogenase (NADP+ dependent) 1 like)
- TGFBI (transforming growth factor beta induced)
- ATXN1 (ataxin 1)
- IFITM3 (interferon induced transmembrane protein 3)
- HELZ2 (helicase with zinc finger 2)
- ENAH (ENAH actin regulator)
- CCDC146 (coiled-coil domain containing 146)
- FHIT (fragile histidine triad diadenosine triphosphatase)
- PALLD (palladin, cytoskeletal associated protein)
- H1-0 (H1.0 linker histone)
- SLC1A2 (solute carrier family 1 member 2)
- ITPR2 (inositol 1,4,5-trisphosphate receptor type 2)
- APOL1 (apolipoprotein L1)
- RAI14 (retinoic acid induced 14)
- UBE2D2 (ubiquitin conjugating enzyme E2 D2)

Gene set: Filgotinib_HepG2/C3A
Filgotinib perturbation in HepG2/C3A cell line (Tahoe Therapeutics)
